Organism: Homo sapiens
Source: Harmonizome dataset CMAP Signatures of Differentially Expressed Genes for Small Molecules
Set type: small molecule perturbation
Association: gene-small molecule associations by differential expression of gene following small molecule perturbation
Measurement: gene expression by microarray

Increased expression (97):
HIC2, PATZ1, COL1A1, RGL1, TMEM176A, HROB, MST1, RUNX2, ITGB3, TNFSF9, CHRNG, ATRNL1, PTCRA, C8B, CPA4, PTPN1, FGF16, FAM30A, CLCA2, MMP17, GRIP2, CEP112, AP4E1, NEFM, MXD4,
ATP2B2, SEMA4F, CD84, DGCR8, DUX1, N4BP2L2-IT2, MMP25, GSAP, SLC24A1, DUSP9, CRYBG2, MUC3B, FCER1G, CEACAM1, PEG10, OR10H1, LDLR, IFIT1, PDIA2, ARHGEF2, SLCO2A1, BEST2, MYCL, FZD5, KXD1,
ASAP3, HLA-DPA1, ALK, MAU2, EMCN, CCNJL, SDHD, GZMK, DCAF4, ICOSLG, TRD, FBXO41, PKD1, OR1A1, CD2, APOE, EPB41L1, WNT1, ABCC3, NR4A1, CTIF, LPAR3, PPP2R1B, DDX3X, ATP10B,
CRMP1, APOC1, HS3ST1, HHLA1, APOBEC3C, LRRC31, SHOX2, ATN1, NR6A1, CTNS, KLK13, GAD1, SH3BP2, TMPRSS6, COL19A1, SNRNP200, DGKG, SLC66A3, ALOX12B, TRIM15, ADORA1, KCTD12

Decreased expression (96):
- A4GALT (alpha 1,4-galactosyltransferase (P1PK blood group))
- ALS2CL (ALS2 C-terminal like)
- B9D2 (B9 domain containing 2)
- BAHD1 (bromo adjacent homology domain containing 1)
- C8ORF60
- CCDC68 (coiled-coil domain containing 68)
- CDADC1 (cytidine and dCMP deaminase domain containing 1)
- CDK3 (cyclin dependent kinase 3)
- CGA (glycoprotein hormones, alpha polypeptide)
- CILK1 (ciliogenesis associated kinase 1)
- CNGB3 (cyclic nucleotide gated channel subunit beta 3)
- CNTFR (ciliary neurotrophic factor receptor)
- DLK2 (delta like non-canonical Notch ligand 2)
- DNAJA4 (DnaJ heat shock protein family (Hsp40) member A4)
- DOC2A (double C2 domain alpha)
- ECHDC2 (enoyl-CoA hydratase domain containing 2)
- EGFL7 (EGF like domain multiple 7)
- FAM204A (family with sequence similarity 204 member A)
- FBXO2 (F-box protein 2)
- FGF13 (fibroblast growth factor 13)
- FGF23 (fibroblast growth factor 23)
- FGL1 (fibrinogen like 1)
- FLJ11710
- FOXI1 (forkhead box I1)
- FSHB (follicle stimulating hormone subunit beta)
- GFI1 (growth factor independent 1 transcriptional repressor)
- GNG7 (G protein subunit gamma 7)
- GSTA4 (glutathione S-transferase alpha 4)
- GTF2A1 (general transcription factor IIA subunit 1)
- GUCY1B2 (guanylate cyclase 1 soluble subunit beta 2 (pseudogene))
- H1-3 (H1.3 linker histone, cluster member)
- H2BC14 (H2B clustered histone 14)
- H3C2 (H3 clustered histone 2)
- HEY2 (hes related family bHLH transcription factor with YRPW motif 2)
- IL17RA (interleukin 17 receptor A)
- ITGA2 (integrin subunit alpha 2)
- ITPKB (inositol-trisphosphate 3-kinase B)
- KBTBD11 (kelch repeat and BTB domain containing 11)
- KCNK5 (potassium two pore domain channel subfamily K member 5)
- KLF2 (KLF transcription factor 2)
- KLHL28 (kelch like family member 28)
- KMT5A (lysine methyltransferase 5A)
- KREMEN2 (kringle containing transmembrane protein 2)
- KRT24 (keratin 24)
- LIN7B (lin-7 cell polarity scaffold B)
- LMO2 (LIM domain only 2)
- MAP3K1 (mitogen-activated protein kinase kinase kinase 1)
- MFAP2 (microfibril associated protein 2)
- MTHFD2L (methylenetetrahydrofolate dehydrogenase (NADP+ dependent) 2 like)
- OLFML2A (olfactomedin like 2A)
- OR1D2 (olfactory receptor family 1 subfamily D member 2)
- OR7E47P (olfactory receptor family 7 subfamily E member 47 pseudogene)
- OTUD3 (OTU deubiquitinase 3)
- P3H1 (prolyl 3-hydroxylase 1)
- PADI3 (peptidyl arginine deiminase 3)
- PARP3 (poly(ADP-ribose) polymerase family member 3)
- PCDHA6 (protocadherin alpha 6)
- PCDHB13 (protocadherin beta 13)
- PCDHGB5 (protocadherin gamma subfamily B, 5)
- PDE12 (phosphodiesterase 12)
- PEX26 (peroxisomal biogenesis factor 26)
- PLEKHO2 (pleckstrin homology domain containing O2)
- PRR4 (proline rich 4)
- QPCTL (glutaminyl-peptide cyclotransferase like)
- RND1 (Rho family GTPase 1)
- RNF126P1 (ring finger protein 126 pseudogene 1)
- RRAGB (Ras related GTP binding B)
- RTL10 (retrotransposon Gag like 10)
- S100A7 (S100 calcium binding protein A7)
- SAYSD1 (SAYSVFN motif domain containing 1)
- SEMA4D (semaphorin 4D)
- SHPK (sedoheptulokinase)
- SLC16A10 (solute carrier family 16 member 10)
- SLC67A1-AS (SLC67A1 antisense RNA)
- SLIT2 (slit guidance ligand 2)
- SNTA1 (syntrophin alpha 1)
- SRD5A3 (steroid 5 alpha-reductase 3)
- STRN (striatin)
- TAF4B (TATA-box binding protein associated factor 4b)
- TCHH (trichohyalin)
- TDRD1 (tudor domain containing 1)
- TENT5C (terminal nucleotidyltransferase 5C)
- THNSL2 (threonine synthase like 2)
- TICAM1 (TIR domain containing adaptor molecule 1)
- TLR5 (toll like receptor 5)
- TPSG1 (tryptase gamma 1)
- TPST2 (tyrosylprotein sulfotransferase 2)
- USP20 (ubiquitin specific peptidase 20)
- USP5 (ubiquitin specific peptidase 5)
- VEZT (vezatin, adherens junctions transmembrane protein)
- WFDC2 (WAP four-disulfide core domain 2)
- ZBTB6 (zinc finger and BTB domain containing 6)
- ZNF124 (zinc finger protein 124)
- ZNF304 (zinc finger protein 304)
- ZNF696 (zinc finger protein 696)
- ZSCAN26 (zinc finger and SCAN domain containing 26)

Gene list: santonin-4353
